Organism: Mus musculus
Source: Enrichr library RNA-Seq Disease Gene and Drug Signatures from GEO
Set type: genes differentially expressed between conditions of a GEO RNA-seq study
Resource: http://www.ncbi.nlm.nih.gov/geo/

Up-regulated or higher (497):
Fbxl5, Atrnl1, Stat3, Klf4, Ahnak, Gm42927, Muc17, Arhgef3, Herc2, Ighg2b, Eps8, Calr, Anxa6, Plb1, Gfpt1, Fabp6, Col4a1, Mef2c, Ybx1, mt-Nd1, Itih5, Tubb5, Il1rl1, Atp2b4, Wdfy4,
Sgk2, Canx, Iglc2, Tet2, Srebf2, Actg2, H2-Q2, Col14a1, Ppia, Cd22, Acsl5, Mdh2, Ifrd1, Gm12918, Mgam, Chil3, H3f3a, Cd79b, Mfn2, Abcd3, Laptm5, Pmp22, Ppp6r1, Klhl23, Pde9a,
Dnajc3, Cpe, Csf1r, Asah2, Eif4h, Vil1, Defa42, Mtrnr2l7, Surf4, mt-Co3, Slc51a, Atp6v0a2, Csde1, Tpt1-ps3, Lmo7, Ano6, Tnxb, Col6a2, Tmem43, Cab39, Ext1, Cyb5r3, Acta2, Lss, Gm42669,
Sfn, Stk10, Net1, Dst, Ifi27l2b, Purb, Pbxip1, Mbnl2, Serpinh1, Bach1, Krt8, P4hb, Herc4, Rpn2, Xpnpep1, Ccdc71l, Fgl2, Srxn1, Tpm2, Col6a3, Tns1, Rbm39, Cdc42bpb, Cyb5b, Klf6,
Pgm5, Mvd, Aacs, Serpinb1a, Igha, Psap, Flvcr2, Hspa5, Srsf1, C4b, Vdac2, Rpl10, Slc26a3, Sec61a1, Itga4, Chrm2, Fbln1, Pcyt2, Iqgap1, Apoe, Igkc, Iqgap2, Svil, Ezr, Dedd2,
Klf3, Ranbp2, Anxa2, Igfbp7, Plce1, Coro1a, Des, Slc4a4, Niban1, Myl9, Dnajb11, Slc25a3, Usp9x, Tln1, Ctnna1, Met, Hif1a, Mcl1, Cdc42se2, Slc5a4a, Daam1, H2-Q4, Msmo1, Sec23a, Xbp1,
Serp1, Gm29216, H2-D1, Gm28438, Ppp1r12a, Hyou1, Rnf213, Tmsb4x, Irf8, Actb, Hivep2, Myzap, Fdft1, Smim24, Psmb8, Mfge8, Ehd4, Alpi, Cdc42, Ubr5, Postn, Rpl19, Phkg1, H2-DMa, Cnn1,
Capza2, Dgat1, Ddr2, Set, Son, Itgb1, Ptpre, Itpr1, Mycbp2, Aldh9a1, Pepd, B2m, Clu, B3gnt7, Calu, Trpm6, Sqle, Ptprh, Slc5a4b, Sertad1, Gm28661, Kif5b, Azin1, Ppp1r12b, Rpl13a,
Epb41l3, Tm4sf4, Pcsk9, Papss2, Clca4b, Pcsk5, Dock8, Hsp90b1, C3, mt-Atp6, Rps7-ps3, Cd38, Cyld, Flna, Ccdc107, Ace, Jchain, Gm7536, Npc1, Tiam2, Flnc, Synpo2, Cyp4b1, Cd59a, Cyth1,
Irf1, Retnla, Cltc, Uggt1, Lmna, Tagln, Ier5, Tkt, H2-Q6, Sqstm1, Tnip1, Cflar, Bnip5, Ralgps2, Gm28437, Stk17b, Myh11, Dmpk, Slc6a19, Hmcn2, Tcf20, Alas1, Lap3, Hmgcs1, Fam151a,
Apol7a, Hsd17b7, Clic4, Cdh17, Adh6a, Pfkfb4, Zzef1, Prkacb, Pnrc1, Rgs5, Grem1, Eepd1, Helz2, Tm4sf5, Apol9b, Aspa, Tpm3, Dmd, Tppp, Dhcr24, Maob, Plin3, Cyp2b10, H2-DMb1, Gng12,
Peli1, Sorl1, Slc38a2, Plec, Fdps, Taok1, Cs, Arf1, Arf6, H2-Eb1, H2-K1, Cyp51, Mdh1, Me2, Synm, Cyp3a11, Sult1d1, Col1a2, Adap1, Jak1, Slc43a2, Gda, Ptprc, Pdia4, Junb,
Dstn, Copa, Tpm1, Coro2a, Xpnpep2, Ckb, Col6a1, Myh14, Stat1, Myo7b, Nr1d2, Elovl6, Tnc, Arhgap32, Sptbn1, Tppp3, Snrk, Dpp4, Slc7a8, Ldlr, Map3k1, Vim, Pygb, Itm2b, Synj2bp,
Ighm, Gm28635, Atf4, Psd4, Sec24d, Jak2, Gsr, AC149090, Rpl9, Tnfrsf21, Ddx3x, Bltp2, Rsrp1, Adam10, Il6st, Arap2, Utrn, Myo18a, Hnf4g, Ppp1r12c, Col3a1, Glud1, Insig1, Gpat3, Dock10,
Krt20, Anxa13, Ighg1, Jund, Gvin4, Cnot12, Secisbp2l, Idi1, Ces2a, Nlrc5, Nckap5, Oat, Fn1, Actg1, Gstp1, Kif21b, Cd47, Akr1c19, Sdcbp, GM21897, Itpk1, Dpyd, Rplp0, Xdh, Kdm7a,
Sgpl1, Gdi2, Mylk, Enpp7, Top2b, Dtx3l, Ogdh, Crebrf, Bpnt1, Pdia3, Itga1, Antxr2, Dusp6, Jmjd1c, Pkm, Atosb, H2-Q7, Mttp, Rpl17, Cd74, Cyp4v3, H2-T23, Sparcl1, Arhgap26, Cald1,
Aldh1l1, Birc6, Pank3, Flii, Slc28a1, Nbas, Sf3b1, Dsg2, Ets1, Oasl1, Bst1, Bltp1, Kalrn, Birc3, Ace2, Bche, Ppp1cb, Elovl1, Apobec3, Sbno2, Pgk1, Abca1, Akap13, Eef2, Myo5b,
Upp1, Apol9a, Calm1, Tmem252, Myh9, Srebf1, Lct, Ppm1h, Macf1, Socs3, Trim15, Enpp3, Mpeg1, Gsn, Ralgds, Slc28a2, Ly6m, Ubc, Gtpbp2, Slc15a1, Msn, Tat, Adamdec1, Gns, Parp14,
Hmgcr, H2-Ab1, Rasgef1b, Ciita, Ubr4, Pcsk6, Coro1c, Ogn, Tgm2, Odc1, Ms4a1, Casp7, Entpd5, H2-Aa, Mbnl1, Tap1, Wdr1, Lrrc59, Mapk1ip1l, Fabp2, Idh1, Anxa4, Stat6, Lyz2, Abr,
Lmod1, Sppl2a, Jph2, Ubb, Slc51b, Scd2, Arg2, Actr3, Ly6e, Myl6, Parp9, Ipmk, Duoxa2, Cd81, Rpsa-ps10, Soat2, Cldn4, Csrp1, Atf3, Lcp1, Adipor2, Pmaip1

Down-regulated or lower (498):
Skil, Sprr2a1, Cftr, Galm, Tmigd1, Axin2, Slc6a20a, Cobl, Sidt2, Erbin, Eps8l3, Glul, Fosl2, Angptl4, Igsf23, Fkbp5, Itga6, mt-Co2, Ptprf, Dsp, Hspa1b, Hnrnpul2, B4galnt2, Inpp5j, Kcnk5,
Defa20, Cdhr2, Nhsl3, Slc1a1, Slc13a2, Fmo5, Agr2, Prr15, Chka, Defa17, Slc34a2, Myl12b, Lars2, Fth1, Miga1, Sytl2, Ftl1, Naip5, Ang4, Gk, Reg3g, Noct, Clec2h, Akap9, Guca2a,
Slc26a2, Slc12a7, Cnnm4, Slc23a4, 2010003K11Rik, Maf, Atp2b1, Cxadr, Fryl, Gprin3, Gata5, Plekhf2, Sis, Fam234a, Muc13, Tet3, Cd55, Entpd7, Rbm47, Lratd2, Tm9sf3, Itln1, Pla2g4c, 6820431F20Rik, Pklr,
Lgals4, Ldha, Duox2, Tff3, Tspan8, Cachd1, Abcg2, Bsg, Epb41l4b, Nars1, Gm1123, Ywhaz, Spint1, Frk, Serinc3, Rpl13, Npc1l1, Gsdmc4, Erbb3, Tsc22d3, Ctdsp1, Tmt1b, Ptprd, Gna13, Naca,
Plcb3, Ttyh3, Dgkd, Nopchap1, Abcb1a, Atp5f1b, Ceacam20, Atp5if1, Slc35e2, Defa21, Naip6, Sec31a, Fzd5, Hnrnpa2b1, Tm4sf20, Cdc50b, Cant1, Ifit1bl2, Ywhah, Prlr, Kmt2d, H2bc4, Ep300, Abhd2, Mgat4c,
Slc30a4, Eef1a1, Rpl27a, Cyp2u1, Prss32, Acaca, Tmem45b, Gpi1, Casz1, Chd3, Myo15b, Spdef, Zg16, Defa36, Lamb3, St3gal4, Eif4g1, Ago2, Chpt1, Bhlhe40, Lypd8, Galnt7, Defa29, Enpep, Hook1,
Degs2, Slc44a4, Tns4, Pttg1ip, Qsox1, Plin4, Sord, Aplp1, Tjp3, Dmbt1, Max, Spint2, Naip1, Atp13a3, Clca3b, Dgcr2, Chd9, Spink4, Cox5a, Selenop, Ctnnd1, Elapor1, Abcc2, Eml4, Acsf2,
Tpcn1, Rpl3, H4c3, Deptor, Tent5a, Trak1, Hadh, Slc6a8, Lmtk2, H4c12, Slc5a8, B4galnt1, Pck1, Nt5e, Apoa4, Gne, Crip1, Wwc1, Mgst3, Gna11, Shroom3, Ceacam1, Fat1, Mmp7, mt-Cytb,
Ptbp3, Rnf152, Creb5, Tgfbi, Hspd1, Efnb1, Neurl1b, Jup, Pls1, Prr15l, Ifngr2, Prkcd, H1f4, Pcx, Tfcp2l1, Dgat2, Mgat3, Prss23, Cubn, Taldo1, Tkfc, Krt18, Lasp1, Acly, Rnpep,
Tmbim1, Sprr2a2, Bpnt2, Gnb1, Clmn, Tfrc, Ctnnb1, Cldn2, H4c17, Cdx2, Atp5f1a, Atxn1, Heph, Eeig1, Cd164, Gsdmc3, Gm28439, Defa37, Cers6, Slc44a1, Mapk3, Tmprss2, Defa3, Mgat4a, Epcam,
Jun, Chp1, Slc4a2, Chp2, Slc52a3, Klk1, Cdh1, Pnpla2, Arhgdia, Tle3, Capn1, Uap1, Rpsa, Apob, Tnrc18, Pgpep1, Hipk2, Sash1, Ddi2, Ehf, Slc5a1, Cpd, Spen, Txn1, H1f2,
Apoa1, Gal3st2, Eif4a1, Vmp1, Ccl6, Fos, Rere, Dennd4c, Slc2a2, Golm1, Rfk, Defa31, Slc31a1, Cds1, Hsd17b11, Slc30a1, Hepacam2, Nbr1, Slc40a1, Defa32, Rmnd5a, Psen1, Cyp4f16, Vnn1, Cd24a,
Krt19, Spink1, Slc12a2, Endod1, AY761184, Defa40, Defa22, Cpt1a, Id1, Dbi, Gsdmc2, Cib1, Sox6, Nhsl1, Itgb4, Tpt1, Rps3, Dag1, Reg4, Cd2ap, Cyp4f14, Aoc1, Mall, Mpst, Tbx3,
Btg2, Raph1, Cmtm4, Serinc5, Clca1, Lad1, Anpep, Ivns1abp, Sectm1b, Nr1h4, Zbtb7a, Defa38, Rab11fip1, Clic5, Cdipt, Clca4c-ps, Cgn, Tagln2, Lrp1, Aco2, Me1, C2cd2l, Slc25a24, Pigr, Acss1,
Trim2, Tmem72, Pnliprp2, H4c4, Reg3b, Skp1, Clca4a, Aldh1b1, Slc39a4, Slc22a23, Hadha, Ets2, Defa34, Atp1a1, Atp2a3, Gvin5, Smad7, Nadk, mt-Nd4, Fermt1, Neu1, Slc10a2, Pals1, Vipr1, Mlxipl,
Fasn, Lgals2, Eif4g2, Scin, Gpx2, Naaladl1, Gapdh, Rtn3, Gls, Unc5b, Gpd1, Defa30, Lama3, Palld, Adcy6, Ptprr, Gpa33, St14, Rasa4, Vdr, Ctdsp2, Mia2, Slc25a48, Defa24, Luzp1,
Igsf9, Malrd1, Epas1, Dnm2, Slc25a37, Sec24a, Abhd17c, Rpl9-ps6, Slc38a6, Hspa8, H2bc6, Zbtb7b, Lpin2, Trim31, Prdx1, Defa5, Mme, Atp5mc3, Cracd, F11r, Olfm4, Galnt10, Atp1b1, Nuak2, Sdc4,
2900026A02Rik, Scd1, Cdkn1a, Sort1, Lsr, Gpd2, Tpi1, Ncoa4, Smg1, Cldn7, H1f3, Defa2, Plekhh1, Cps1, Tmem38b, Clcn5, Sfxn1, Dnaja1, Tom1l2, Cmip, Slc13a1, Defa23, Fgf15, Hsph1, Herpud1,
Mmp15, Cep350, Cdhr5, Ada, Cdx1, Nlrp6, Muc2, Adgrg7, Cyp2c55, Micu1, Sgk1, Mptx2, B4galt5, Tsc22d1, Ca3, mt-Nd5, Pcyt1a, Pcdh1, Eif1, Aldob, Slc9a2, Lyz1, Actn4, Gvin-ps3, Aldoa,
Pdk2, Fer1l6, Pabpc1, Dpep1, Camk2d, Defa43, Phgr1, Uaca, Txnip, Zfp36l2, Tmem59, Clps, mt-Nd4l, Hsp90ab1, Slc30a10, Vsig10, Btnl5-ps, Ptp4a1, Mep1a, Dync1h1, Afdn, Hnf4a, Rps2

Gene list: IL-13 Small intestine (Nod2 knockout) 25ug GSE76504
Study: GSE76504
